Gene list: Cortex RNA M12 Module (Tan) PMID26900923
Species: Mus musculus
Database: Enrichr library HDSigDB Mouse 2021
Study: PMID:26900923
Set type: gene signatures collected for Huntington's disease research
Resource: https://www.hdinhd.org/

Genes (229):
Hspa12b, Plekhf1, Sufu, Endod1, Mc4r, Kcnk6, Notch4, Mapt, Xdh, Atp10a, Gjc1, Grwd1, Tns3, Plpbp, Rapgef3, Sgms1, P2ry14, Sdc4, Pdxk, Timp3, Grn, Mafb, Golm1, Pdk4, Tcim,
Cavin2, Wipf3, Sgk1, Sik3, Tmem204, Paqr8, Ppp1r3g, Mul1, Sec24c, Tfcp2l1, Gpr17, Klhl29, Rhbdl3, Map3k6, Irak2, Ncf1, Mertk, B4galt1, Olfml2b, Sox17, B3galt5, Fzd2, Cebpa, Nfkbia, Pdlim5,
Atoh8, Slc2a1, Rab31, Cdh19, Bhlhe41, Tprn, Sult1a1, Srp68, Gjb6, Pkp2, Ip6k2, Ss18l1, Gata2, Spns2, Paqr5, Rbms2, Epha2, Imp4, Kctd3, Abcc4, Ftsj3, Tgm2, Slc7a5, Ube2g2, Rrp8,
Hif3a, Daam2, Abhd15, Usp54, Cables1, Nde1, Csf1r, Plin3, Ankrd13a, Cdr2, Tinagl1, Arrdc3, Arhgap31, Smim3, Mafk, F3, Sh3rf3, Lrfn2, Mlph, Ehd1, Adipor2, Sesn1, Pld1, Fas, Polr3e,
Snx9, Ovol2, Atg16l1, Prr5, Apba1, Clic5, Fkbp5, Pnpla7, Amot, Tmem131l, Il1r1, Tspan14, Rgcc, Xpo6, Lrrc58, Lifr, Tmc7, Igsf11, Cyth3, Sh3bp2, Nadk, Tekt4, Slc3a2, Sema4b, Pglyrp1,
Net1, Fam78a, Agpat4, Rdh13, Ahnak, Ada, Txnip, Kirrel2, Pde4c, Ramp2, Rasd1, Lfng, Tlr7, Poldip3, Fam120a, Ptpn11, Rcsd1, Syngr2, Kbtbd11, Plin4, Abcg1, Rtp1, Fmo2, Vcl, Gimap8,
Slc25a33, Ilk, Sidt1, Smarcd2, Pla1a, Ddit4, Cnksr3, Lonrf3, Tead1, Itgad, Lyve1, Sema3g, Vcan, Trap1, Stard13, Etv6, Aen, Pcyox1l, Sulf2, Il1rap, Zcchc24, Thap4, Id4, Phactr4, Nhsl1,
Wnt4, Ucp2, Dbndd2, Tead4, Dzip1l, Runx2, Rhou, Lrrfip1, Kcnn2, Abcg2, Snx1, Ndrg1, Acvrl1, Spsb1, Castor1, Pwwp2b, Ppp4r1, Pdlim1, Dclre1b, Aff1, Sack1d, Klf13, Cpm, Herpud1, Rin2,
Tsc22d3, Arrdc2, Fzd4, Mir23b, Klf15, Thbs4, Bcl2l1, Gpt2, Fzd1, Lims2, Alpk1, Nlrp6, Jam3, Tef, Wfdc1, Rin3, Nfe2l2, Mthfd1l, Esam, Epn2, Tpm4, Rhof, Slc10a7, Itpk1, Mfsd2a,
Slc6a8, Fam20a, Itprid2, Cmtm3
